Organism: Homo sapiens
Source: Enrichr library Drug Perturbations from GEO
Set type: genes differentially expressed after treatment with a drug or compound
Resource: http://www.ncbi.nlm.nih.gov/geo/

Up-regulated or higher (350):
AARS1, ACBD3, AFTPH, AKAP17A, ALAS1, ARCN1, ARF4, ARFGAP3, ARMCX1, ARPP19, ASNS, ATF4, ATG101, ATP6V1A, ATP6V1F, ATP6V1G1, AUH, BHLHE40, BHLHE41, BOD1, BRD2, BRPF1, BTG1, C15orf61, C1orf52,
C1orf54, CALU, CBX4, CCDC59, CCN1, CCN3, CCNB1IP1, CCNG1, CCNH, CCNL1, CD55, CDKN1B, CDKN2AIP, CDR2, CEBPB, CEBPG, CEP57, CHMP2B, CIART, CKS1B, CLK1, CLK3, CMC2, CNBP, COL15A1,
COX7A2L, CPEB4, CREBRF, CRY1, CSRNP1, CYP51A1, CYSTM1, DANCR, DBP, DCAF10, DCAF6, DCP1A, DDIT3, DDX21, DEDD2, DNAJA3, DNAJB4, DNAJB9, DNAJC3, DRG1, EEF2, EGR1, EIF1, EIF2A, EIF2AK3,
EIF2S2, EIF3E, EIF3H, EIF4A2, EIF4B, ENOPH1, EPB41L4A-AS1, ETV5, EXOSC8, FAM174A, FBXL7, FDFT1, FEM1B, FHL2, FMC1, FTL, FTO, GABARAPL1, GADD45A, GARS1, GAS5, GFPT1, GNAI1, GNE, GNL3,
GOLGA4, GOLGA5, GOLPH3, GOLPH3L, GOLT1B, GOT1, GPC4, GRB14, GTF2B, HAPSTR1, HAUS3, HERPUD1, HIF1A, HNRNPA1, HNRNPC, HNRNPDL, HOXB2, HSD17B7, HSP90AB1, HSP90B1, HSPA13, HSPA5, HSPBAP1, HYOU1, IARS1,
IDI1, IFRD1, IGF2, ILF2, IRF2BP2, IRS2, JMY, JUND, KANSL2, KHDC4, KLF6, KLHDC10, KLHDC2, LATS2, LOC389765, LTAP1, LUC7L2, LYSMD3, MAGEA12, MAGEA2B, MAGEA3, MAGEF1, MANF, MAP2K1, MAPK6,
MARS1, MBNL2, MIR4435-2HG, MKRN1, MMADHC, MOAP1, MOB4, MPLKIP, MRPS30, MSMO1, MT-CO1, MT-CO2, MT-ND2, MT-ND4, MTHFD2, MYL12A, MYL12B, MYL6, MYOT, NACA, NACA4P, NARS1, NBPF10, NBPF9, NCK2,
NFIL3, NFKBIA, NID1, NOAZFP, NPM1, NPY6RP, NR1D1, NR1D2, NR4A1, NSA2, NTMT1, NXT1, OSER1, OSTC, PABPC3, PAIP2, PARP6, PCBP1, PDIA4, PDK4, PDZRN3, PFDN2, PFDN5, PIM1, PIM3,
PLD6, PNPLA8, PNRC1, POLR1D, PPA1, PPIB, PPP1R15A, PPP1R15B, PPTC7, PRPF8, PRRC1, PSAP, PSAT1, PSMD14, PTENP1, PTP4A1, PTPRO, PTS, RAB5A, RAB9A, RABGGTB, RACK1, RAD21, RALA, RAN,
RNF113A, RORB, RPF2, RPL12, RPL22L1, RPL31, RPL36, RPL36A, RPL4, RPLP0P6, RPS13, RPS25, RPS9, RSL1D1, RSL24D1, RSRC2, RSRP1, RUMY4, RYBP, SARNP, SARS1, SAT1, SAT2, SBDS, SCML1,
SCML2, SDCBP, SDE2, SDF2L1, SEC13, SEC31A, SELENOF, SELENOK, SELENOS, SERINC1, SESN2, SF3B1, SHMT2, SIAH2, SINHCAF, SLC19A2, SLC25A25, SLC25A36, SLC25A38, SLC25A6, SLC3A2, SLC71A1, SLC7A11, SMAP1, SMIM26,
SMN2, SMNDC1, SND1, SNHG1, SNHG12, SNHG16, SNHG17, SNHG19, SNHG32, SNHG6, SNHG7, SNHG8, SNRPA, SPOCK1, SRGAP2C, SRP19, SRP68, SRPX, SRXN1, SSR2, STAR, SYF2, TAF1D, TAF7, TARS1,
TBL2, TENT4B, TERF2IP, TESK1, TFRC, THAP9-AS1, TIMP3, TIPARP, TMED2, TMED7-TICAM2, TMEM11, TMEM167B, TMEM258, TMEM47, TOMM20, TOMM7, TRAPPC2, TRIB3, TRMT11, TRMT112, TVP23B, TXNRD1, UBE2G1, UBQLN1, USP1,
VDAC2, VEGFA, WBP11, WHRN, XBP1, XPOT, YARS1, YPEL5, YRDC, YWHAG, ZBTB2, ZBTB21, ZBTB5, ZBTB8A, ZFAND1, ZFAND2A, ZFAS1, ZFP36L2, ZNF263, ZNF275, ZNF367, ZNF432, ZNF503, ZNF836, ZNHIT3

Down-regulated or lower (250):
ABCD3, ACTB, AGTR1, ALDOA, ANKFN1, APCDD1, APOBEC3B, ARHGEF3, ARL6IP1, ASB4, ATP5F1B, ATP5MC1, ATP5MC3, ATP5PD, B4GALT5, BCAP31, BEX1, BEX3, BLOC1S1, BUB1B, CALM1, CALM2, CALM3, CBX6, CCNB1,
CD59, CD63, CD83, CDC16, CDCA8, CDKN2C, CDKN3, CFL1, CHAMP1, CHCHD2, CHN1, CLDN1, CLIC1, COX6C, COXFA4, CSRP2, CTSA, CTSC, CYREN, DBI, DDIT4L, DEK, DENND6A, DHCR24, DHFR,
DIS3L, DLGAP5, DLK1, DPP10-AS1, DYNC2I2, DYNLL1, ECI2, EFHD2, EFNA3, EFNA4, EID1, EPDR1, EPHX1, EPRS1, EXTL2, F8A1, FAM13B, FAM171A1, FBL, FGF13, FIGNL1, FSCN1, GABARAP, GAPDH, GGH,
GLIPR2, GLO1, GLRX5, GNG10, GNG11, GSTA1, GSTT2, GTF2IP1, GTF3C6, H2AC19, H2AZ1, H2AZ2, H3P6, H4C3, HACD3, HINT2, HMGN1, HMGN2, HMGN3, HNRNPA1P10, HNRNPH3, HSD17B11, HSP90AA1, HSPA2, HSPA8,
HSPB1, HSPE1, ISM1, KIF11, KIF20A, KPNA2, LAMTOR1, LBR, LDHB, LMNB1, LOC100505584, LOC100505937, LPCAT1, LRP11, MAEA, MANSC1, MARCKSL1, MAT2A, MEIS2, MEST, MGST2, MGST3, MIF, MIR9-2HG, MLLT11,
MRPL16, MRPL24, MRPL51, MRPS6, MT1E, MT1F, MT1H, MT1HL1, MT1X, MT2A, MTMR4, NAA38, NAE1, NAXE, NDN, NDUFA11, NDUFA13, NDUFB9, NDUFC2, NDUFS2, NDUFS5, NDUFS6, NDUFV2, NETO2, NEURL1B,
NHP2, NICOL1, NMU, NORAD, NPTN, NPTX2, NREP, NUSAP1, OAZ1, ODC1, OIP5, ORMDL2, PARP1, PCNA, PEBP1, PET100, PFN2, PGAM1, PKM, POLD2, PPIF, PPT1, PRDX1, PRDX4, PRDX5,
PSMA4, PSME2, PTGES3, PTTG1, PTTG1IP, RAB5IF, RCN2, RHOBTB1, RPA3, RPN2, RPS26, RRM2, RTL8C, RUVBL1, SEM1, SERINC5, SIGLEC11, SLC25A1, SLC25A3, SLC30A10, SMC4, SNAI2, SNRNP25, SNRPC, SNRPD2,
SNRPF, SPCS1, SPPL2A, SRP9, SRSF1, SRSF2, STMN1, STUB1, SYTL2, TAFA4, TCF19, TGOLN2, TIMM8B, TM9SF2, TMEM14A, TMEM14B, TMSB10, TMSB15A, TOB1, TOMM5, TOP2B, TOR1B, TPI1, TRA2B, TRAPPC1,
TRMT5, TSPAN13, TUBA1A, TUBA1B, TUBA1C, TUBB, TUBB2A, TUBB3, TUBB4B, TXNIP, TYMS, UBB, UBE2E3, UBE2S, UFD1, UGCG, UQCRC1, UQCRQ, URM1, VDAC3, VOPP1, VSNL1, YWHAQ, ZDHHC12, ZWINT

Set: PBDE 85 177368 human GSE8588 sample 3051
Study: GSE8588
